Organism: Homo sapiens
Source: Enrichr library Table Mining of CRISPR Studies
Set type: hits from tables of published CRISPR screens

Genes (17):
ELAVL1, KCND2, SLC25A3, IGF1, FOXO3, SIRT1, DUSP8, BCL2, NRF2, IFI27, MEF2C, HSPD1, RYR2, EP300, CAB39, BECN1, IGF2

Gene set: Diabetic mirna role pathogenesis cardiomyopathy, PMC6714214 (Table1)
Study: PMC6714214
